Organism: Mus musculus
Source: Enrichr library SysMyo Muscle Gene Sets
Set type: genes differentially expressed in disease samples or models against controls
Resource: http://sys-myo.rhcloud.com/

Up-regulated or higher (169):
Nrtn Hectd2os Otulin Ifit2 Gpx3 Lmna Snx21 Ada Shisa4 Pabpc1 Crip1 Tmed3 Ccdc68 Ninj1 Ocel1 Zfp764 Tgfb3 Zdhhc12 Timp1 Ufsp1 Stmp1 Adamtsl4 Nrap Crlf1 Osgin1
Nudt16 Pbk Cnksr1 Anpep Ccn2 Gnao1 Hps1 Evc Lmo1 Inhba Bri3 Klf13 Ankrd2 Tent5a Stk11ip Eif1b Gpr153 Nudt9 Prune2 Atosb Arf5 Zfp579 Cilp Agpat2 Kcng2
Thbs4 Cox19 Synpo2l Pias4 Armc5 Fxyd6 Edn3 Garin5a Rrp12 Fstl3 Pfn1 Shank3 Ypel3 Dcaf6 Tnfrsf12a Slc24a2 Rasl11b Itgb1bp1 4930593A02Rik Lyrm2 Ltbp2 Col8a1 Npdc1 Map2k2 Lrsam1
Ift25 Pacsin3 Nudt18 Aven Hspa1l Bgn Sycp3 Amhr2 Inafm1 Nherf4 Trim41 Serpinb6b Pheta1 2900005J15Rik Fgl2 Capg Chpf Zfp771 Atoh8 2210406O10Rik Ccdc85b Ddit3 Mical1 Sap30l Slc25a23
Comt Eml3 Irx3 Ccdc107 BC022687 Hectd2 Uck2 Zfp704 Ifi27l2a Ttll7 Cnn1 Fstl1 Dexi Ticrr Mybpc2 Syt12 P3h2 Scx Lrp11 Lrrc71 Irf3 Trim47 Pcsk1 Pcolce Adcy7
Nlrc3 Slc22a4 Acta1 Pmepa1 Postn Zfas1 Lyrm4 Zbtb4 Nuak1 Fdx2 Ltb Plekho1 Sertad4 Coq8b Mxra8 Arl6 Mllt11 Col3a1 Klhl40 Abcc3 B230354K17Rik Ankrd1 Fibin Gclm Myh7
Pex11g Ahnak2 Ngef Zfp593 Lman1l Fgf6 Dpp3 Fhl1 Kctd11 Cd79b Foxe3 Bicdl1 Casp12 Nppa Abhd17a Ppard Nfkbil1 Cdh4 Akip1

Set: MGS721 Murine age10wk left ventricle male transverse aortic constriction estrogen receptor beta KO v sham GSE18224
Study: GSE18224
